Gene list: Sum52Pe Treated Pi3K-Mtor Inhibitors GSE123740 2
Species: Homo sapiens
Database: Enrichr library RNAseq Automatic GEO Signatures Human
Study: GSE123740
Set type: genes differentially expressed between conditions of a GEO RNA-seq study

Up-regulated or higher (250):
LAMB1, KIFC1, HSPA1A, HSPA8, FAM13A, AGR2, LMNB1, LAPTM4A, EPB41L2, CALM3, TMEM54, STOM, HSD17B13, AHNAK, TENT5B, SERPINH1, DNAJA1, EHD2, TGFBR3, MGP, P2RY1, B4GALT5, ANLN, FASN, ATP8A2P1,
EZR, MBOAT7, MYORG, ASPM, ID3, ANXA6, KLF4, C1orf116, GLUL, UGDH, SYBU, MCM4, PRSS23, RFC3, SCNN1A, H1-2, TACC3, PTCHD1, CIT, CRISP3, UHRF1, HMGB2, PREX1, PDE8B, DTX3L,
IQGAP3, TBPL1, ID1, TNS4, DMPK, MYL6, RBPMS, WWC3, PCP4, TPX2, CCN1, HSPA1B, CCNG2, H3-3A, BCAS1, HSP90AA1, FAM43A, SFPQ, KRT23, PGM5, ARL6IP1, ALCAM, KLK5, DLGAP5, DUT,
ZFP36L2, ERBB2, C1orf21, SLFN13, SRSF2, KNL1, GCA, CALR, ACTG1, MCM5, HMGB3, SLCO2A1, RHOB, GSTT2B, CD36, ECT2, SPINK5, ZWINT, CCN2, NCAPD2, RIN2, SACK1D, OSR2, HEG1, H2AX,
KRT4, TPM4, MBIP, PREP, C6orf141, LIPH, JUN, MCM3, SLC40A1, TRERF1, TUBB4B, CCNE2, OTULINL, TMTC1, NR2F2, GNAI1, SLC2A12, DEK, HSPA2, ATOH8, PLK1, KLF9, TGFB2, BCL6, PERP,
GPRC5A, BMP4, PLEKHM1P1, RACGAP1, IRS1, PRC1, H2AZ2, F3, EFHD1, CDC42BPA, LPCAT1, MYBL1, CDCA8, CDK1, SPTSSB, CACNG4, PLEKHF2, ADGRF1, OAS3, ABHD2, GLI3, TUBB, FOXA1, CDK5RAP2, LNPK,
CERT1, DHFR, DYNLL1, CD59, ANKRD30A, TFRC, NFIB, EDN2, TUBA1B, DHCR24, NAPA, BCL2L1, MT1X, TYMS, CRIM1, ELAPOR1, CHPT1, BCAR3, RTL8C, VEPH1, LAMB2, THBS1, ENC1, TOP2A, YPEL3,
ESPL1, HNRNPA1, CORO2B, NBPF14, DSTN, TBC1D2, SRGAP2, STK39, SLC24A3, RND3, EFEMP1, DKK1, CXCL13, KIF11, PTGER4, ARPC5, RBMX, MUC1, MLPH, CDC42EP3, NEDD4L, AURKB, TNFSF10, PPT1, ELF3,
FAM111B, TMT1A, CYBRD1, SLC22A23, ASF1B, TMPRSS2, EMP2, ZNF552, ACTN4, PSCA, PTPN14, CDKN2C, ERCC6L, BTG2, LIMA1, TRIM29, TTK, OSBPL9, STMN1, MCM6, CASP7, MARCKS, ATP10A, NUSAP1, TMEM139,
TMEM50B, DOCK5, CD24, PRPS1, HNRNPA3, KLHDC7A, CD9, GATA3, FAM111A, ACTB, KLF6, MT2A, C1GALT1C1, MCM2, CYP4Z1, CCNF, TP53I11, ASAP1, CYFIP2, EDN1, KRT15, KITLG, ARLN, KPNA2, KIF20A

Down-regulated or lower (250):
AARS1, ABCA12, ABCB6, ABCC2, ABCC3, ABCG1, ABLIM3, ACSL1, ACSL3, ADA, ADAM9, ADGRA2, ADGRG1, ADM2, ALDH3B2, ALPK1, AP2S1, ARHGAP26, ARHGEF2, ARK2C, ARRDC4, ASCC1, ASNS, ASPH, ASS1,
ATF3, ATF4, ATP2C2, AZGP1, BEX2, BOP1, CARS1, CASP14, CBS, CBX4, CCNB1IP1, CDH1, CDKN1A, CDSN, CEBPG, CES1, CHAC1, CHN2, CLCA2, CLGN, CLIC4, CLIP1, CNOT6LP1, COX7A2L, CREG1,
CYC1, DDIT3, DDIT4, DDX21, DGAT2, DHRS3, DKC1, DNAJA3, DNAJC10, DTD1, DUSP5, DUSP6, EIF1, EIF2S2, EIF3J, EIF4EBP1, EIF4G3, ENTPD6, EPRS1, ERN1, ESRP1, ESYT1, ETF1, ETV4, ETV5,
FAIM2, FAM120A, FGD5, FHL2, FTH1, FUT3, G6PD, GAB2, GADD45A, GAPDH, GARS1, GDF15, GFPT1, GHITM, GPCPD1, GPT2, GRPEL2, GSK3B, GTPBP2, H1-0, HACD2, HAX1, HEPHL1, HERPUD1, HSPA5,
HSPA9, HYOU1, IARS1, IBTK, IDH1, IER3, IFRD2, IGHE, INKA2, IPO4, ISCU, ITGA6, KAZN, KCMF1, KCNG1, KCNJ12, KEL, KIF21B, KLF10, KNDC1, KRT7, KRT81, KRT86, LAD1, LAMP3,
LGALS12, LHFPL2, LMO4, LONP1, LRPPRC, LRRC59, LRRC8D, MAK16, MAL2, MAP1LC3B, MAPK6, MARK1, MARS1, MCCC2, MCFD2, ME1, MFSD2A, MIA2, MKNK2, MTHFD1L, MYC, MYCL, MYO10, NAA10, NANOS1,
NARS1, NECTIN1, NEDD4, NELFE, NFE2L1, NIBAN1, NME1, NUCB2, NUPR1, ONECUT2, PABPC1L, PCK2, PDK1, PHGDH, PLD2, POPDC1, POPDC3, PRELID1, PSPH, PTP4A2, PTPDC1, PYCR1, PYGB, R3HDM4, RAB3GAP1,
RAP1GAP, RAPH1, RBCK1, RGS3, RIPOR3, RNF152, RNF185, RNF187, RP5-1187M17.10, RPS2, RRP12, RSL1D1, RSL24D1, S100A9, SARS1, SCD, SCYL2, SEL1L, SEPHS2, SESN2, SH3BP2, SHMT2, SLC13A3, SLC1A4, SLC1A5,
SLC31A1, SLC3A2, SLC4A8, SLC6A6, SLC6A9, SLC7A1, SLC7A11, SLC7A5, SLCO5A1, SLPI, SNHG32, SPARC, SRM, SRXN1, STC2, STK17B, STK40, SYVN1, TARS1, TBC1D16, TCEA1, TCIM, TGM1, TIMM44, TMEM123,
TNFRSF10B, TOP1, TPD52L1, TRAP1, TRIB3, TRIL, TRIM16, TRPV6, TSEN15, TXNIP, UNC5B, UQCC2, USP3, VAT1, VEGFA, WARS1, WNT4, XPOT, YARS1, YBX1, YBX3, ZBED3, ZFAND1, ZNF598, ZNF770
